Organism: Mus musculus
Source: Enrichr library RNAseq Automatic GEO Signatures Mouse
Set type: genes differentially expressed between conditions of a GEO RNA-seq study

Up-regulated or higher (250):
2010315B03Rik, Abcb4, Abhd17b, Ablim1, Adamts6, Adgre1, Adora2a, Adrb2, Ahnak, Akap8l, Apoe, Armc9, Asb2, Atf7ip, Atosa, Bach2, Bank1, BC094916, Bcl10, Bcl2, Bcl2l11, Bcl6, Bcl9, Bcl9l, Bmf,
Btla, CAAA01180111.1, Cacna1e, Card6, Cbx7, Ccdc17, Ccng2, Ccr1, Cd22, Cd38, Cd40, Cd55, Chd3, Clec2i, Crebrf, Crisp3, Cxcr4, Ddx3y, Cr2, Dennd1c, Dennd6a, Dgka, Dhx40, Dlgap4, Dok3,
Eif2s3y, Enpp1, Ephx1, Eps8l1, Ets1, Etv6, Evi2b, Faah, Fam107b, Fam169b, Fcamr, Fcer2a, Fcgr2b, Fcmr, Fcrla, Ffar1, Filip1l, Fmo1, Foxo1, Frat1, Fyn, Gadd45a, Gdf11, Gigyf1, Gimap3,
Gm13722, Gm20605, Grap2, Grpel2, Gse1, H2-Eb2, H2-Ob, Hba-a1, Hba-a2, Hbb-bs, Hdac7, Helz2, Hmces, Hspb1, Hspg2, Icosl, Ifi206, Ifi208, Ifi209, Ifngr1, Ifngr2, Ifnlr1, Ighd, Ikzf3, Il10ra,
Il16, Il18r1, Il27ra, Il6ra, Il9r, Ipcef1, Irf2, Itga4, Itgb3, Itpkb, Jak2, Jarid2, Elk3, Kctd12, Kdm2a, Kdm5b, Kdm5d, Kif21b, Klhl24, Kynu, Lax1, Lmbrd1, Lpxn, Lrig2, Lrrk2,
Lta, Ltb, Lzts2, Man1a, Map3k19, Marchf1, Marveld2, Mast4, Me3, Med13, Ms4a6b, Mxd4, Ndrg1, Neurl3, Nfat5, Nlrc4, Noct, Nr3c1, Tec, Nrbp1, Id3, Osbpl5, Otud1, P2ry10, Papolg,
Pag1, Parp8, Pbxip1, Pcmtd2, Pdcd4, Pex13, Pglyrp1, Phf1, Pitpnm1, Plac8, Plekha1, Pou2af1, Pou6f1, Ppfibp2, Ptpn22, Pus10, Pxk, Qser1, Rara, Rasgrp3, Rassf6, Pan2, Relb, Resf1, Rgl1,
Rgs3, Rhbdf1, Rhoq, Rida, Rigi, Ripor2, Rnf167, Rogdi, Rpgrip1, Rras, Rubcn, Rubcnl, S1pr1, Sell, Sema3b, Sema6d, Sla, Serpina3g, Sesn1, Sesn3, Sgip1, Sgms1, Shisa5, Sipa1l2, Ski,
Skil, Slc15a2, Slc37a2, Slc38a6, Smg1, Smim14, Snn, Sorl1, Spata13, Sspo, Stat2, Stim2, Susd3, Tbc1d10c, Tcp11l2, Tgfbr1, Tlr1, Tlr2, Tm6sf1, Tmem121b, Tmem198b, Tnfrsf9, Tnip1, Traf3, Traf3ip3,
Treml2, Trim16, Trim34a, Trim5, Trim7, Trp53inp1, Txnip, Uba7, Unkl, Utrn, Uty, Vamp1, Wdr31, Wnt1, Wnt10a, Wnt10b, Xkrx, Ypel3, Zc3h12a, Zfp398, Zfp467, Zfp52, Zfp862-ps, Zfp870, Znrf2

Down-regulated or lower (250):
Ahcy Akap1 Ankle1 Ankrd27 Asf1b Aspm Atad5 Rad54l Atxn1 Aurkb Axl B4galt5 Baiap2 Bard1 Batf BC030867 Bcl2a1b Bcl2a1d Bcl2l1 Bcl6b Birc5 Brca1 Brip1 Bub1 Bub1b
Ccl22 Ccl3 Ccna2 Ccnb1 Ccne2 Ccnf Cd44 Cd82 Cdc25a Cdc45 Cdc6 Cdca2 Cdca3 Cdca5 Cdca7 Cdca7l Cdca8 Cdk1 Cdk5r1 Cenpe Cenpf Cenph Cenpm Cenpn Cep55
Chaf1a Chaf1b Chek1 Chst7 Chtf18 Cip2a Ckap2l Cks1b Cldnd1 Clspn Coro2a Cst6 Cst7 Dck Cit Dhfr Dhrs3 Dlgap5 Dna2 Dnmt1 Dnph1 Dtl Dut E2f1 E2f7
E2f8 Eif2s3x Eme1 Erdr1x Esco2 Espl1 Exo1 Ezh2 Fads1 Fads2 Fanca Fancd2 Fanci Fdps Fen1 Fignl1 Foxm1 Gcat Gm13237 Gm20521 Gm26992 Gmnn Gpr176 Grhl1 Grn
H2az1 Havcr1 Hells Hk2 Hmgb2 Hmmr Ifi211 Ifih1 Igha Ighg1 Ighg2c Il2ra Incenp Inf2 Iqgap3 Jade2 Junb Kif11 Kif15 Kif18b Kif20a Kif22 Kif23 Kif2c Kif4
Kifc1 Knl1 Kntc1 Lig1 Lipg Lmnb1 Lmo4 Lrrc8c Lss Mcm10 Mcm3 Mcm4 Mcm5 Mcm7 Mcoln2 Melk Mid1 Mki67 Mms22l Mreg Mthfd2 Mybl2 Myo1g Nampt Ncapd2
Ncapg Ncapg2 Ncaph Nectin1 Nefh Nek2 Niban1 Niban3 Myc Nsd2 Nuf2 Nusap1 Orc1 Orc6 Pask Pbk Pclaf Pcna Pdgfa Pim1 Pip5k1b Pkmyt1 Plpp1 Plscr1 Pola1
Pold2 Pole Ppp1r15a Prc1 Prim2 Psat1 Racgap1 Rad51ap1 Ran Rcc1 Rdh11 Recql4 Rel Rfc2 Rfc5 Rrm1 Rrm2 Scd1 Scd2 Selplg Sgo1 Spp1 Sh3rf1 Shcbp1 Shisa8
Shmt1 Siah2 Ska3 Slc15a3 Slc16a6 Slc25a1 Slc2a1 Slc66a2 Slco4a1 Smyd2 Acat2 Spag5 Spc24 Spry2 St8sia6 Stil Stmn1 Syne2 Tacc3 Tcf19 Tent5c Tfdp1 Ticam2 Ticrr Timd2
Timm23 Tipin Tjp2 Tmem97 Tnfsf14 Tnfsf9 Top2a Tpi1 Tpx2 Traip Trip13 Tuba1b Txndc5 Tyms Ube2c Ube2s Uck2 Uhrf1 Ung Vdac1 Wdhd1 Rad51 Ybx3 Zmynd19 Zwilch

Gene list: Vitro-Stimulated Relfl Flcd19-Cre Cd19-Cre GSE58973 1
Study: GSE58973
